Organism: Homo sapiens
Source: Enrichr library LINCS L1000 Chem Pert
Set type: genes differentially expressed after treatment with a drug or compound
Resource: https://clue.io/

Up-regulated or higher (34):
ADH5, ANKRA2, ANO10, AP2S1, ASAP2, ASRGL1, BCAR3, C11orf71, C5, CAB39, CCDC59, CDC14A, CDT1, CDX1, CEP76, COL8A2, DRD2, DYNC2LI1, ECD, FBXO9, HSD17B11, ITGB5, JPT2, KIF5C, MAIP1,
PRCP, RBM15B, RFC2, SLC19A4P, SNCA, TRIM13, UBE2C, UBQLN2, WASHC3

Down-regulated or lower (36):
ABCC6 ACOX1 ALDH3B1 APOOL ARHGAP19 ARHGAP22 ATF7IP2 ATXN2L B3GALT1 B4GALT7 BAHCC1 BLNK BLOC1S1 CCL5 CD320 CIAPIN1 CLCNKB COL4A1 DCAF8 DEFB1 EHD1 EHMT1 EIF5A EPB41L1 GCAT
GPRASP3 HESX1 KHDRBS3 LINC01565 MAP1LC3B PIK3R3 PRR5 PTPRF ULK2 USP6NL ZNF862

Gene list: CPC010 HA1E 6H-BRD-K53932786-10.0
